Organism: Homo sapiens
Source: DSigDB
Evidence: expression signature from Connectivity Map microarrays

Down in HL60 cells (2):
IL1B CCL2

Up in HL60 cells (28):
CD163, IL1R1, KANK1, TSC22D3, OLAH, IL13RA1, TMT1A, ZBTB16, UPP1, CSGALNACT1, CCL20, ADORA3, KLF9, AREG, ACSL1, SAMSN1, MAFB, PER1, IL1R2, PSTPIP2, FPR1, FKBP5, RHOH, TPST1, THBS1,
FLT3, SDC2, DUSP1

Down in PC3 cells (3):
FZD8, PLAU, IL1B

Up in PC3 cells (5):
DUSP1, EFNB2, NNMT, PER1, SNAI2

Compound: fludroxycortide
